Organism: Homo sapiens
Source: Harmonizome dataset Tahoe Therapeutics Tahoe 100M Perturbation Atlas
Set type: drug perturbation
Association: gene-drug perturbation associations by differential expression of gene following drug perturbation
Measurement: gene expression by RNA-seq

Increased expression (94):
- IMMP2L (inner mitochondrial membrane peptidase subunit 2)
- MAGI2 (membrane associated guanylate kinase, WW and PDZ domain containing 2)
- HIVEP3 (HIVEP zinc finger 3)
- INPP4B (inositol polyphosphate-4-phosphatase type II B)
- EXT1 (exostosin glycosyltransferase 1)
- ASPH (aspartate beta-hydroxylase)
- EHBP1 (EH domain binding protein 1)
- GPC6 (glypican 6)
- TANC2 (tetratricopeptide repeat, ankyrin repeat and coiled-coil containing 2)
- TRIO (trio Rho guanine nucleotide exchange factor)
- NLGN1 (neuroligin 1)
- PFKFB4 (6-phosphofructo-2-kinase/fructose-2,6-biphosphatase 4)
- TMTC2 (transmembrane O-mannosyltransferase targeting cadherins 2)
- RPL19 (ribosomal protein L19)
- MYO1E (myosin IE)
- ANXA2 (annexin A2)
- PDE4D (phosphodiesterase 4D)
- HSP90B1 (heat shock protein 90 beta family member 1)
- DST (dystonin)
- KMT2C (lysine methyltransferase 2C)
- ZBTB20 (zinc finger and BTB domain containing 20)
- RPL35A (ribosomal protein L35a)
- SEMA3A (semaphorin 3A)
- SLC12A2 (solute carrier family 12 member 2)
- PTK2 (protein tyrosine kinase 2)
- MMAB (metabolism of cobalamin associated B)
- HERC4 (HECT and RLD domain containing E3 ubiquitin protein ligase 4)
- LPP (LIM domain containing preferred translocation partner in lipoma)
- SYNE2 (spectrin repeat containing nuclear envelope protein 2)
- USP34 (ubiquitin specific peptidase 34)
- RPS8 (ribosomal protein S8)
- SND1 (staphylococcal nuclease and tudor domain containing 1)
- ANKRD11 (ankyrin repeat domain 11)
- PDE10A (phosphodiesterase 10A)
- EIF1 (eukaryotic translation initiation factor 1)
- JMJD1C (jumonji domain containing 1C)
- FRMD4A (FERM domain containing 4A)
- AKAP13 (A-kinase anchoring protein 13)
- SMYD3 (SET and MYND domain containing 3)
- NBAS (NBAS subunit of NRZ tethering complex)
- ERC2 (ELKS/RAB6-interacting/CAST family member 2)
- NAP1L1 (nucleosome assembly protein 1 like 1)
- IGF2BP2 (insulin like growth factor 2 mRNA binding protein 2)
- KRT8 (keratin 8)
- BIRC6 (baculoviral IAP repeat containing 6)
- BRIP1 (BRCA1 interacting DNA helicase 1)
- SMAD3 (SMAD family member 3)
- KRT18 (keratin 18)
- PRELID2 (PRELI domain containing 2)
- GPRC5A (G protein-coupled receptor class C group 5 member A)
- CANX (calnexin)
- LDHA (lactate dehydrogenase A)
- MBD5 (methyl-CpG binding domain protein 5)
- UACA (uveal autoantigen with coiled-coil domains and ankyrin repeats)
- CXCL8 (C-X-C motif chemokine ligand 8)
- ERRFI1 (ERBB receptor feedback inhibitor 1)
- PMEPA1 (prostate transmembrane protein, androgen induced 1)
- RPL23 (ribosomal protein L23)
- RPL11 (ribosomal protein L11)
- TPM4 (tropomyosin 4)
- MED13 (mediator complex subunit 13)
- ANKRD12 (ankyrin repeat domain 12)
- PKM (pyruvate kinase M1/2)
- MCL1 (MCL1 apoptosis regulator, BCL2 family member)
- OXR1 (oxidation resistance 1)
- PTPN12 (protein tyrosine phosphatase non-receptor type 12)
- FNDC3B (fibronectin type III domain containing 3B)
- FLNB (filamin B)
- HSP90AA1 (heat shock protein 90 alpha family class A member 1)
- S100A9 (S100 calcium binding protein A9)
- PITPNC1 (phosphatidylinositol transfer protein cytoplasmic 1)
- FTH1 (ferritin heavy chain 1)
- EEF2 (eukaryotic translation elongation factor 2)
- GMDS (GDP-mannose 4,6-dehydratase)
- SRPK2 (SRSF protein kinase 2)
- FOXO3 (forkhead box O3)
- B2M (beta-2-microglobulin)
- HECTD4 (HECT domain E3 ubiquitin protein ligase 4)
- MAML3 (mastermind like transcriptional coactivator 3)
- IGFBP3 (insulin like growth factor binding protein 3)
- RPS29 (ribosomal protein S29)
- N4BP2L2 (NEDD4 binding protein 2 like 2)
- AKAP12 (A-kinase anchoring protein 12)
- MKLN1 (muskelin 1)
- HLA-A (major histocompatibility complex, class I, A)
- RAB7A (RAB7A, member RAS oncogene family)
- RPS6 (ribosomal protein S6)
- RPLP0 (ribosomal protein lateral stalk subunit P0)
- DOCK5 (dedicator of cytokinesis 5)
- CTNNA1 (catenin alpha 1)
- NPAS2 (neuronal PAS domain protein 2)
- RPL12 (ribosomal protein L12)
- HNRNPA2B1 (heterogeneous nuclear ribonucleoprotein A2/B1)
- LMO7 (LIM domain 7)

Decreased expression (100):
FN1, VIM, GAPDH, SLC2A3, ZNF292, ITGB1, TXNIP, SLC38A2, SERPINE1, RPL26, NDRG1, RPS16, LOC102724023, COPA, TPT1, UBE2D3, CHD9, HDLBP, IGFBP5, KIF5B, OGA, MT2A, ZMYND8, EGFR, KMT2E,
GNPDA1, ERO1A, KCNMA1, ACTG1, PRRC2C, HSP90AB1, KDM5B, PTGS2, CALR, YWHAZ, RBM39, S100A10, RAB6A, LAMB3, EIF3E, MORF4L2, HSPA5, PSD3, PGK1, RACK1, SLK, TTC17, GIGYF2, CDK19, PALM2AKAP2,
NKTR, SBF2, POTEF, CD55, CD44, RASA3, RBM25, RBPJ, PARD3, PDLIM5, P4HA1, BPTF, IPO7, ZFAND3, RPS27, NIPBL, VMP1, ATP2B1, ACTN4, GOLGA4, ENO1, RPS13, ABL2, MEF2A, RPL37,
ITGA2, DSCAM, FTL, RPLP1, TAOK3, PABPC1, DCBLD2, RPL37A, WWTR1, TMSB10, VCL, ASAP1, HSPD1, MYO9A, MON2, AGAP1, NFAT5, RAI14, AREG, ARID4B, MAP2K1, PHF3, SSH2, P4HB, AHNAK

Gene set: Pimitespib_NCI-H596
Pimitespib perturbation in NCI-H596 cell line (Tahoe Therapeutics)
